Gene list: CRCGN012_HEPG2_24H:H05
Species: Homo sapiens
Database: Harmonizome dataset Carcinogenome Chemical Perturbation Carcinogenicity Signatures
Description: 1-amino-2-methylanthraquinone 2.48 um perturbation at 24 h in HEPG2 (Carcinogenome)
Set type: small molecule perturbation
Association: gene-small molecule perturbation associations by differential expression of gene following small molecule perturbation
Measurement: gene expression by L1000 assay

Increased expression (25):
- INPP4B (inositol polyphosphate-4-phosphatase type II B)
- GSTZ1 (glutathione S-transferase zeta 1)
- DRAP1 (DR1 associated protein 1)
- BACE2 (beta-secretase 2)
- TIAM1 (TIAM Rac1 associated GEF 1)
- NUDT9 (nudix hydrolase 9)
- JADE2 (jade family PHD finger 2)
- SOCS2 (suppressor of cytokine signaling 2)
- UBQLN2 (ubiquilin 2)
- P4HTM (prolyl 4-hydroxylase, transmembrane)
- CARMIL1 (capping protein regulator and myosin 1 linker 1)
- MLLT11 (MLLT11 transcription factor 7 cofactor)
- CXCL2 (C-X-C motif chemokine ligand 2)
- CHN1 (chimerin 1)
- E2F2 (E2F transcription factor 2)
- NFATC4 (nuclear factor of activated T cells 4)
- ABCC5 (ATP binding cassette subfamily C member 5)
- RRAGA (Ras related GTP binding A)
- KCNK1 (potassium two pore domain channel subfamily K member 1)
- KIF14 (kinesin family member 14)
- NOL3 (nucleolar protein 3)
- CBR3 (carbonyl reductase 3)
- CXCR4 (C-X-C motif chemokine receptor 4)
- COPZ1 (coat protein complex I subunit zeta 1)
- VAT1 (vesicle amine transport 1)

Decreased expression (21):
CCNB2 LDHD SLC7A5 SPAG4 ADI1 LAP3 NT5DC2 CNDP2 TRIB3 KDM3A COG2 ILK ZMIZ1 CDC25B CDC20 NVL SLC12A8 TM9SF3 EIF5 RHEB ARID5B
